Organism: Rattus norvegicus
Source: Enrichr library DrugMatrix
Set type: genes differentially expressed in rat or human cells and tissues after a compound
Resource: https://ntp.niehs.nih.gov/drugmatrix/

Up-regulated or higher (307):
Dapk1, Tsc22d4, Pnp, Klc1, Hspe1, Mpst, Aldh3a2, Mrpl42, Slc19a1, Lmcd1, Thnsl2, Tmed7, Comt, Ndel1, Uso1, Bag3, Calb1, Trappc2, Anxa1, Capn15, Inhbe, Spp1, Ldha, Srsf5, Psmd11,
Lman1, Stk10, G6pc1, Canx, Ndufb7, Maged2, Espn, Vps51, Ehd4, Rack1, Atp5f1a, Sult1a1, Nup155, Dstn, Cd63, Mrps31, Lrpap1, Nlgn2, Pcna, Igfbp3, Glmp, Hnrnpm, Gucy1b2, Cltrn, Amfr,
Hcfc1r1, Ivns1abp, Cnn3, Rpl10a, Prelid1, Src, Dhrs3, Tmem50a, C1qa, Sumo3, Stt3b, Vps25, Urod, Polr2f, Trim35, Akr1a1, Msl2, Trak1, Gstt3, Rps8, Cxcl12, Tubb4b, Ibsp, Bpnt1, Thada,
Mrpl28, Gldc, Tmem9b, Bri3, Popdc2, Puf60, Ifngr1, Copz1, Ghdc, Slc22a12, Tubb5, Mgat3, Nme2, Atp1b1, Plcg1, Hprt1, Anxa5, Mtarc2, Tmem256, Abcb10, Ptpn6, Eci3, Npm1, Vdr, Tbc1d10a,
Lyz2, Serpini2, Defb1, Tacr1, Sdf2l1, Sert1, Nap1l1, Rps20, Mcrip2, Plpp3, Dlat, Prodh2, Get4, Cdc42, Crem, Acaa2, Rps19, Sptbn1, Slc25a4, Mrps7, Creld2, Cggbp1, Ces1c, Add3, Gfm1,
Rnaset2, Cdhr5, Spcs3, Gmfg, Stmp1, Rps15, Taf11, Atp6ap2, Rab29, Cops2, Atp5pb, Fmc1, Aspa, Prdx2, Slc25a3, Rhoc, Psma1, Samm50, Gadd45a, Dao, LOC690109, Glod5, Nfe2l2, Etnk1, Mmp2,
Id2, Tbce, Med20, Acy1, Hspa5, Iah1, Nptxr, Cycs, Papola, St3gal6, Ankrd13c, C1qc, Mrpl41, Umod, Mgp, Ybx1, Psma4, Tmpo, Nsa2, Ftcd, Rb1, Timm10, Cib1, Adi1, Shmt2,
Rps6, Bmal1, Fhl2, Hmgb2, Pgam1, Slc7a12, Dcn, Gusb, Acta2, Ip6k1, Perp, Ubl3, Spp2, Igsf11, Selenop, Tpcn1, Mgst1, Scn4a, Pecr, Snx3, Dnajc3, Snw1, Prps1, Rpl6, Nt5e,
Igfbp5, Pcca, Mmp11, Stag1, Ggh, Ran, Ptprj, Cox5a, Pmpca, Tcp1, Rps3a, Tsc22d3, Ephx2, Acadm, Wsb2, Slc16a1, Dram2, Papss1, Hrg, Cryab, Mxd4, Ndufv2, UGT1A6, Dio1, Pdia3,
Cyb5b, Hmgn3, Galnt2, Atp5po, Top1, Tmem222, Irf2bpl, Faap24, Ubl4a, Stat3, Gnptg, Upb1, Stmn1, Med1, Sdcbp, Bzw1, Dnajc15, Gstm1, Gsta3, Abi1, Dnpep, Npc2, Rin2, Atp6v1a, Mrpl27, Ctss,
Mrpl18, Gpx3, Cpeb4, Ube2b, Pias2, Ranbp1, Pnrc1, Swi5, Gripap1, Rab11a, Cfl1, LOC103690178, Rbp1, Immt, Hmga2, Psmb7, Pgk1, Usp20, Tagln2, Ola1, Fth1, Slc38a2, Klc4, Rtl8a, Osbpl9,
Ca2, Nat8f3, Tgoln2, C1qb, Adam10, Rheb, Pitpnb, Adtrp, Rab17, Slc17a5, Eif3h, Uqcrh, Hadh, Rps17, Herpud1, Gprc5c, Raly, Kank1, Serp1, Cisd3, Dpp4, Ndrg1, Uqcrc2, Furin, Rexo2,
Sppl2a, Rpl10, Adora3, Calm2, Stk38, Gstp1

Down-regulated or lower (293):
Rbis Ninj1 Mrps14 Coq10a Slc37a4 Nnt Dhtkd1 Mrpl43 Jun Hdac6 Dlg1 Scnm1 Nnat Lgals8 Apoe Tsku Ypel3 Ankrd46 Hao2 Bin3 Tprg1l Il33 Ucp1 Txn1 Dmgdh
Plpp2 Palm2akap2 Anapc5 Ilk Nrep Slc2a5 Glul Fbxo9 Tmem134 Tmem205 Cubn Btg2 Slc7a7 Sult1c2a Sugp2 Pck1 Aoc3 Nedd4 Cops4 Eif4a1 Hexa Rps11 Degs1 Anpep Pcbp1
Vdac3 Fbp1 Atp5f1c Adss2 LOC682217 H1f0 Mdh2 Ptpa RT1-Da G3bp2 Gars1 Septin4 Glb1 Mapt Lamp1 Anapc11 Sparcl1 Cdipt Mmp9 Tff3 Psmb4 Ethe1 Osgin1 Ndufb10 Cdo1
Atp5mc3 Rpl23 Ncbp1 Camk2n1 Cops9 Ctdsp1 Tmlhe Ctbp1 Kti12 Cdc50a Gda Nap1l4 RGD1564906 Fabp4 Fbh1 Trappc6a Inmt Zfp36 Ldhal1 Tpt1 Prr14l Cryz Nop9 Cul3 Kgd4
Txnip Macrod1 Apcs Vegfa Rida Cotl1 Fmo1 Clcnka Hnrnpk Pfdn5 Ankrd37 Atp5mc1 Maf1 Cidea Slc7a9 Kiaa1191 Mrpl9 Spon1 Cstb Klf6 Selenbp1 Ptgds Dis3l Glyatl2 Bdh2
Crtap Exosc5 Cox14 Tln1 Myadm Acadl Pgcka1 Eif4g2 Ldhb Abhd14b Zfp36l2 Ndufs2 Depp1 Tsen34 Rpsa Haao Nisch Mpp1 Vkorc1 Nr0b2 Churc1 Rhoa Lamtor4 Khk Ammecr1l
Agxt2 Ctsl Jade1 Wbp2 Adamts1 Alas2 Dync1i2 Dgat2 Cox8b Wdr11 Arl6ip5 Pkig Acsm2 Cox7b Dpy19l1 Mcee Pbld1 Ca3 Bkgd Pyroxd2 Uhrf2 Anapc4 Ccni Dus1l Mat2b
Krt7 Mpc1 Mag Cltc Lyplal1 Elovl1 Phb2 Cnpy3 Cdv3l1 Slc48a1 G0s2 Galm Ndufb11 Prph Ankrd10 Fos Bnip3l Cnot8 Me1 Kctd6 Guk1 Zfp36l1 Scoc Sypl1 Larp4b
Ets2 Arid2 Cd74 Csde1 Itm2c Nit1 Folr1 Acly Eef1b2 Bckdhb Cdh1 Atp5f1d C18h18orf32 Ndfip1 Pnpla2 Hspb6 Eps8 Rnps1 Slc6a18 Rap1gap Wbp11 Id3 Decr1 Use1 Anp32a
Cyp2e1 Hadhb Mrps33 Cisd1 Ivd Mrpl15 Galnt11 Hspa8 Tceal9 Ybx3 Neurl2 Tspan3 Gclc Calml4 Tmed9 LOC302085 Igfbp2 Aldh6a1 Msrb1 Dusp3 Crat Slc22a18 Nr1h4 Pacc1 Rbm39
Eif3g Slc25a36 Tmt1a Dpp7 Coa5 Mrpl16 Psmc1 Myh9 Grhpr Pah Rnf10 Gc Fasn Pxmp4 Ppp1ca Rnpep Slc22a2 Mbd3 Clp1 Ttc1 Serf2 Erp29 Mrps9 Sytl2 Rad23b
Ndufa3 Tmem252 Naa60 Emc3 Bsg Fbln5 PTHR1 Fam76a Gdi2 Rbpms2 Entpd4 Ndufs7 Epcam Dcxr Col4a5 Nipsnap1 Gatm Pttg1ip

Gene set: Colchicine-0.6 mg/kg in Saline-Rat-Kidney-1d
